# WT1 KO MOUSE GSE15326 CREEDSID GENE 2248 DOWN

Organism: Mus musculus (genes given as human orthologs)
Source: ChEA3 benchmark signatures
Content: genes that go down after a single transcription factor is knocked out, knocked down or overexpressed (GEO study)

Genes (222):
ABTB3, ACKR3, ACSBG1, ADD2, ADSS1, AGPAT4, ALDH1L2, AMPD3, ANKRD49, ANLN, AP1S2, AQP1, ARAP3, ARRDC3, ATP10A, AVIL, B4GALT7, BBS12, BMPER, BTC, CAAP1, CADM1, CAMKK2, CD276, CD53,
CDA, CDC6, CDT1, CELF4, CENPC, CENPE, CENPH, CENPI, CEP55, CGREF1, CHAC1, CHRNB1, CHSY1, CKS1B, CLDN18, CLDN6, CSGALNACT2, CTBS, CTH, CYP39A1, CYSRT1, DDIT4, DHH, DOK1, DSE,
DYNAP, E2F7, ECT2, EHD4, EMP2, ENO3, EPHB6, ERI2, F2R, FAM110C, FBLN2, FBXO5, FLYWCH2, FMNL3, FRMD4A, FSCN1, FST, FXYD5, G0S2, G2E3, GADD45A, GADD45G, GATM, GCHFR, GDPGP1,
GGTA1P, GJB4, GPT2, GPX8, GSDME, GSG1, GSTO2, HAUS1, HAUS5, HAVCR2, HEBP1, HMGA2, HMGN3, HTRA1, IFIT2, IGFBP3, IGFBP4, IGIP, IL1RN, JAM2, JDP2, KCNC2, KNSTRN, KNTC1, KRT23,
KRT6A, LAMB1, LAMB3, LRATD1, LRRC8C, MIR17HG, MIS18A, MMD, MMP13, MMP3, MND1, MNDA, MORC4, MRC1, MTHFD2, MYC, MYL6B, MYZAP, NANOS1, NCAPG, NEMP1, NPTX1, NXT2, PACRG, PADI2,
PADI4, PALS2, PARPBP, PARVB, PCK2, PCOLCE2, PDCD7, PDLIM2, PDP1, PHC2, PIMREG, PLA2G4A, PLCE1, PLK4, PLOD2, PLSCR2, POLD4, POLR1F, PPP3CC, PRKAR2B, PRKG2, PRL, PROCR, PRODH, PRRX2,
PSMC3IP, PSPH, PTGES, PTPN22, PYCR1, QSER1, RAB11FIP5, RAB31, RAB3B, RAD1, RAD18, RAD51, RAD51AP1, RASL11B, RBPJ, RDX, RFC4, RGS19, RIN1, RNF141, RNF217, RPGR, RTKN2, S100A14, S100A16,
SCOC, SELENOM, SELP, SGCB, SGO1, SH3BP2, SH3YL1, SHROOM4, SIGIRR, SKA3, SKP2, SLC12A1, SLC29A1, SLC43A3, SLC4A11, SLC7A11, SLC7A5, SNAI2, SNHG12, SNHG6, SPAG5, SPARC, SSPN, STBD1, SYT7,
TDRKH, TIMELESS, TIMP1, TMPRSS11E, TNNT2, TNS4, TRIB3, TRIM15, TRIP13, TSHZ1, TSLP, TXNIP, UBE2C, UBE2T, WIPF1, XTBD1, ZBTB6, ZCCHC10, ZFAND4, ZIK1, ZNF250, ZWILCH
